Organism: Mus musculus
Source: Enrichr library RNAseq Automatic GEO Signatures Mouse
Set type: genes differentially expressed between conditions of a GEO RNA-seq study

Up-regulated or higher (250):
1810049J17Rik, 4930447C04Rik, a, Abca12, Abcc3, Abcc4, Adam19, Adamts12, Adamts14, Adamts5, Adamts1, Adgrf5, Adora2a, Ahi1, AI467606, Ammecr1, Ano3, Antxr2, Aox3, Apbb2, Aph1b, App, Asns, Atl2, Atp5pf, Atp5po,
B3galnt2, Bach1, BC089491, Bmal1, Brwd1, C2cd2, C9orf72, Cbl, Cbr1, Cbr3, Ccser2, Cct8, Cd59a, Cd8a, Cdnf, Cep15, Cfap298, Chaf1b, Cherp, Col11a2, Coxfa4l3, Cpeb2, CR974586.1, Cryzl1, Cth,
Ctnnd1, Cxadr, Cyp4f13, D16Ertd472e, Dars1, Dcbld2, Dennd2d, Des, Dimt1, Donson, Dop1b, Dqx1, Dynlt1-ps1, Dyrk1a, Eda2r, Emcn, Eng, Epas1, Fgd6, Fggy, Fn1, Focad, Frk, Gabpa, Galnt2,
Gart, Gata4, Gemin4, Get1, Glce, Gm10479, Gm10705, Gm18609, Gm2026, Gm26937, Gm3512, Gm3696, Gm37240, Gm42927, Gm43110, Gm5859, Gm7334, Gm9913, Gnpnat1, Gper1, Gria3, Gtpbp6, Gzmd, H1f5, H2ac7,
H2bc23, Hacd4, Hemk2, Heph, Hhipl1, Hlcs, Hmgn1, Hsd11b2, Hsdl2, Hspa13, Hspa1b, Ifnar1, Ifnar2, Ifngr2, Igf2r, Il10rb, Il1a, Itgb3, Itsn1, Kcnj15, Kctd13, Lactb2, Lamb1, Larp4, Lca5l,
Lgr6, Lims1, Lipo3, Loxl2, Lrrc20, Lrrc71, Ltn1, Lurap1l, Mamdc2, Map3k7cl, Megf10, Mis18a, Mmp9, Morc3, Mrpl39, Mrps6, Mtm1, Myh11, Myh3, Naaa, Naalad2, Nab1, Nhlrc2, Nhlrc3, Nid1,
Nmrk1, Nrbf2, Nrip1, Olr1, Pappa2, Parp8, Pawr, Paxbp1, Pctp, Pfn4, Pigp, Pip5k1c, Pla2r1, Plac8, Plcb3, Plscr2, Pon3, Ppfibp1, Ppp1r12b, Prdm15, Prkcd, Prr32, Prrg4, Psmg1, Psph,
Ptges, Ptprb, Ptprg, Rab43, Rassf5, Rbm46, Rhbdd1, Rnf17, Rnft1, Rwdd2b, Scaf4, Sec24d, Serpinb6b, Setd4, Sh3bgrl2, Skil, Slc25a20, Slc52a3, Slc7a1, Slc7a7, Slx4ip, Smarca5-ps, Smim11, Snx5, Sod1,
Son, Srpx2, Srr, Stam, Star, Stard6, Ston1, Stx11, Synj1, Synpo2, Sytl1, Tdg, Polk, Tent4b, Tesc, Tfpi, Tfr2, Thsd7b, Tiam1, Tmem209, Tmem50b, Tmem86a, Tmsb15b1, Tmtc3, Trim6,
Trpv2, Tspoap1, Ttc3, Ttn, Ugt1a7c, Unc5a, Urb1, Usb1, Usp16, Usp25, Ust, Uvrag, Vegfa, Vps26c, Wars1, Wdr72, Wnt2b, Wnt9a, Xlr3b, Yy2, Zbtb21, Zfp513, Zfp979, Znf41-ps

Down-regulated or lower (250):
1700030C10Rik, 9330159F19Rik, Aatk, Abhd17c, AC109138.1, Adamtsl4, Adgrg1, Adora1, Akap6, Ankle1, Anp32e, Antxrl, Apc2, Arhgef10l, Arhgef15, Arhgef26, Artn, Asphd2, Astn1, Astn2, Atp6v0e2, Avil, B3galt2, B3galt4, Brca1,
Cables1, Cacng7, Cadm1, Cadm4, Camk2n2, Carns1, Caskin1, Cbarp, Ccdc148, Ccdc183, Cchcr1, Cd3d, Cdh19, Cdh4, Cdkl5, Cdkn2c, Celsr1, Celsr2, Cenph, Chrd, Chst3, Chst8, Clcf1, Clstn1, Coil,
Col18a1, Col28a1, Crip1, Crocc2, Crym, Csmd1, Cyp2f2, Dexi, Dipk2a, Dlgap2, Dok4, Drc8, Dyrk1b, Efna5, Emc10, Eno2, Entpd2, Epb41l4b, Epha5, Ephb6, Epyc, Erbb3, Erv3, Esco2, Fam43a,
Fam78b, Fbxo2, Fbxo36, Fbxo5, Fcor, Fgf5, Fign, Fndc4, Foxd3, Foxo1, Gad2, Galnt9, Gap43, Gas7, Gdpd2, Gfra2, Gins3, Gla, Gm10297, GM11518, Gm12366, Gm12918, Gm15452, Gm18190, Gm42715,
Gm5316, Gm8956, Gpm6a, Gpm6b, Gps2, Gtpbp3, H2-Q5, H2-Q6, Hexim2, Hmgb3, Il1rapl1, Impg2, Insc, Ip6k2, Irf2bp1, Jmjd8, Jun, Kbtbd8, Kcna1, Kcna4, Kcnb1, Kcne5, Kcnh2, Kcnk5, Kirrel3,
Knstrn, L1cam, Lgi4, Lhfpl4, Lig1, Lingo3, Lrfn4, Lrr1, Lrrc10b, Lrrtm3, Lrtm1, Luzp2, Mblac1, Med18, Miga1, Mios, Mlip, Mmp15, Mmp17, Mrgprf, Mrm2, Mtcl3, Mterf4, Mxd4, Mycn,
Myo5b, Nckap5, Nefm, Negr1, Nell2, Nfatc2, Ngfr, Nkd2, Nmnat2, Nova1, Nsg1, Pard6b, Patz1, Pcdh1, Pcdh20, Pdcd4, Phf21b, Plcd4, Plekho1, Plp1, Plpp3, Plvap, Plxnb1, Plxnb3, Pmvk,
Pnma2, Pole2, Rpa2, Ppp1r16a, Prim1, Prr15, Psg16, Psmc3ip, Purg, Pwwp2b, Rce1, Rex1bd, Rfng, Rfx5, Rgs8, Ripor3, RP24-77E13.10, RP24-77E13.4, Rpa3, Rpp25l, Rsph9, Rspo2, Rtn4r, Samd1, Sarm1,
Sema4c, Sema4f, Serpinc1, Sfrp2, Sfxn5, Sipa1l2, Ska1, Slc16a8, Slc35f1, Slc37a4, Slitrk2, Slpi, Smpd3, Snapc5, Snx17, Sowahc, Sox10, Sox13, Sox2, Spata31f1c, Srcin1, Steap4, Synpr, Tafa5, Tbl1xr1,
Thbs4, Tmem107, Tmem109, Tmem198, Tmod1, Trmt112, Trmu, Tsc22d1, Tspan11, Tspan15, Ttyh1, Upk1a, Usp27x, Vash1, Vat1l, Vmn2r29, Wdr6, Zbtb14, Zc3h10, Zcchc18, Zfp536, Zfp658, Zfp706, Zfp772, Zhx2

Set: Dp1Tyb Wild-Type Embryonic Fibroblasts GSE109293 1
Study: GSE109293
